# CRCGN011_HEPG2_24H:H10

Organism: Homo sapiens
Source: Harmonizome dataset Carcinogenome Chemical Perturbation Carcinogenicity Signatures
Set type: small molecule perturbation
Association: gene-small molecule perturbation associations by differential expression of gene following small molecule perturbation
Measurement: gene expression by L1000 assay

doxylamine 5.0 um perturbation at 24 h in HEPG2 (Carcinogenome)

Increased expression (46):
- STIMATE (STIM activating enhancer)
- NUDT9 (nudix hydrolase 9)
- TIAM1 (TIAM Rac1 associated GEF 1)
- GSTZ1 (glutathione S-transferase zeta 1)
- CXCL2 (C-X-C motif chemokine ligand 2)
- UBQLN2 (ubiquilin 2)
- PPARG (peroxisome proliferator activated receptor gamma)
- AMDHD2 (amidohydrolase domain containing 2)
- NMU (neuromedin U)
- C2CD2 (C2 calcium dependent domain containing 2)
- BACE2 (beta-secretase 2)
- STK10 (serine/threonine kinase 10)
- PRR15L (proline rich 15 like)
- KCNK1 (potassium two pore domain channel subfamily K member 1)
- TCEA2 (transcription elongation factor A2)
- INTS3 (integrator complex subunit 3)
- SSBP2 (single stranded DNA binding protein 2)
- PLSCR3 (phospholipid scramblase 3)
- MAP7 (microtubule associated protein 7)
- RRS1 (regulator of ribosome synthesis 1)
- VAV3 (vav guanine nucleotide exchange factor 3)
- ADO (2-aminoethanethiol dioxygenase)
- MICALL1 (MICAL like 1)
- RAB21 (RAB21, member RAS oncogene family)
- PSMD6 (proteasome 26S subunit, non-ATPase 6)
- HOOK2 (hook microtubule tethering protein 2)
- EDN1 (endothelin 1)
- IKBKE (inhibitor of nuclear factor kappa B kinase subunit epsilon)
- TMEM109 (transmembrane protein 109)
- PAX6 (paired box 6)
- LMO3 (LIM domain only 3)
- TPH1 (tryptophan hydroxylase 1)
- PNLIPRP2 (pancreatic lipase related protein 2 (gene/pseudogene))
- PDZRN3 (PDZ domain containing ring finger 3)
- PTPN21 (protein tyrosine phosphatase non-receptor type 21)
- GMFG (glia maturation factor gamma)
- CPA1 (carboxypeptidase A1)
- CLDN7 (claudin 7)
- CELA2A (chymotrypsin like elastase 2A)
- CELA2B (chymotrypsin like elastase 2B)
- TESK1 (testis associated actin remodelling kinase 1)
- RNF103 (ring finger protein 103)
- CPA2 (carboxypeptidase A2)
- CLIC3 (CLIC family member 3)
- ANKRD46 (ankyrin repeat domain 46)
- ETS1 (ETS proto-oncogene 1, transcription factor)

Decreased expression (51):
- ZNF586 (zinc finger protein 586)
- TRIB3 (tribbles pseudokinase 3)
- GDF15 (growth differentiation factor 15)
- CNDP2 (carnosine dipeptidase 2)
- ST6GALNAC2 (ST6 N-acetylgalactosaminide alpha-2,6-sialyltransferase 2)
- CHMP4B (charged multivesicular body protein 4B)
- VAT1 (vesicle amine transport 1)
- YTHDF1 (YTH N6-methyladenosine RNA binding protein F1)
- GNA11 (G protein subunit alpha 11)
- MAPK13 (mitogen-activated protein kinase 13)
- WASHC4 (WASH complex subunit 4)
- ADI1 (acireductone dioxygenase 1)
- PCNA (proliferating cell nuclear antigen)
- HEATR1 (HEAT repeat containing 1)
- ALDH1A1 (aldehyde dehydrogenase 1 family member A1)
- OXA1L (OXA1L mitochondrial inner membrane insertase)
- HLA-DMA (major histocompatibility complex, class II, DM alpha)
- PRPF4 (pre-mRNA splicing tri-snRNP complex factor PRPF4)
- RPRD2 (regulation of nuclear pre-mRNA domain containing 2)
- DHRS7 (dehydrogenase/reductase 7)
- ZNF134 (zinc finger protein 134)
- ZNF587 (zinc finger protein 587)
- ZNF671 (zinc finger protein 671)
- ZNF304 (zinc finger protein 304)
- MEAF6 (MYST/Esa1 associated factor 6)
- ZNF587B (zinc finger protein 587B)
- PKIG (cAMP-dependent protein kinase inhibitor gamma)
- UGCG (UDP-glucose ceramide glucosyltransferase)
- RHOB (ras homolog family member B)
- ZNF211 (zinc finger protein 211)
- ARL4D (ARF like GTPase 4D)
- C1GALT1 (core 1 synthase, glycoprotein-N-acetylgalactosamine 3-beta-galactosyltransferase 1)
- SERPINF1 (serpin family F member 1)
- ZNF551 (zinc finger protein 551)
- NOCT (nocturnin)
- FCGRT (Fc gamma receptor and transporter)
- LOC128125814 (uncharacterized LOC128125814)
- STX18 (syntaxin 18)
- TRPC4AP (transient receptor potential cation channel subfamily C member 4 associated protein)
- GAS6 (growth arrest specific 6)
- ITGB1BP1 (integrin subunit beta 1 binding protein 1)
- UQCRH (ubiquinol-cytochrome c reductase hinge protein)
- NEFH (neurofilament heavy chain)
- EMP3 (epithelial membrane protein 3 (MAM blood group))
- ASRGL1 (asparaginase and isoaspartyl peptidase 1)
- ZNF544 (zinc finger protein 544)
- ZNF761 (zinc finger protein 761)
- DYRK4 (dual specificity tyrosine phosphorylation regulated kinase 4)
- RNF2 (ring finger protein 2)
- OSBP (oxysterol binding protein)
- PRSS21 (serine protease 21)
